# Increased drug resistance in NALM-6, panobinostat 10.0 nM

Organism: Homo sapiens
Source: BioGRID ORCS
Library: GECKO v2 (CRISPRn, knockout, Cas9)
Format: Pool, positive selection
Genes scored: 20916
Analysis: MaGeCK
Hit criterion: Score.2 (p-Value) < 0.05
Study: Jiang C (2022), PMID 35192680

KO of the hit genes confers resistance to panobinostat

Hits (982):
SRM, CREBBP, BAK1, SIRT1, KAT7, PMAIP1, ACLY, DHODH, UBE3D, KMT2D, KDM3B, TRAF2, COX17, TAFAZZIN, CARS2, DHX36, KANSL1, GFM1, HHEX, SETD2, PPP2R1A, LARS2, KDM6A, BCS1L, PARS2,
NDUFA13, SUPV3L1, ZZZ3, KAT6A, COQ2, NDUFV1, ZNF787, BRPF1, VDAC1, MRPL41, DNAAF5, PTPMT1, ALAD, CAD, KAT2A, NDUFA3, YEATS2, BRD1, ETFDH, SLC20A1, PNMA5, BAP1, LRPPRC, GPI, PET117,
CRLS1, SLC16A1, BIRC2, CSNK2B, PIN1, G6PD, SRCAP, MRPL49, SREK1, COA5, SENP1, POLG, TADA3, MEAF6, SLC5A3, ENO1, COX5A, SLC7A1, MTPAP, ACSL4, KMT2B, MLL4, MARS2, HSD17B10, HNRNPU,
SCO1, PGP, WDR59, REG4, TRAF3, RIF1, OXSR1, AARS2, DARS2, COMMD3-BMI1, MRPL17, COX20, ACTR3, UBA2, TXN2, FUT2, MRPS28, PTAR1, NDUFS5, ZMIZ1, NDUFS2, GCN1, TOMM70, PAX5, MEF2C,
GARS1, NDUFB9, PPCS, LMBR1L, COX6C, ZNF880, PAN3, TOPORS, ING5, CPSF3, HDAC1, TAF1L, TOP2B, YEATS4, PIM3, MZF1, KAT8, ZC3HAV1, NDUFA8, NFRKB, NPAS2, NAV1, COG5, ATIC, COA7,
MRRF, ALAS1, UBE2J1, C19orf53, RAD23B, MAPK14, GJB3, MGA, CNFN, UQCRFS1, CCDC22, RAN, COX7B, ARPC4-TTLL3, SUCLG1, POLR3F, ACTG2, U2AF2, PPP2CA, ZNF580, CCNF, SCO2, UNC50, GJA9, KCTD6,
LSP1, CALR, WDR83OS, RXRA, PARP11, THAP1, LARP1, ROMO1, HK2, NSMCE4A, SUCLA2, BCL2L10, STK35, MRPL50, ISCA2, H2BC17, RTN3, SHISAL2A, TRAPPC2L, GOT1, MRPL23, OGFR, BCL2L12, ARHGAP31, EMC3,
PITX1-AS1, WDR12, ETFB, SLC2A1, METTL17, PLXNA2, COA3, NEMP1, MSL1, TARS2, GTPBP8, PITRM1, SRRM1, CKS2, TMEM35A, MRPS27, SRFBP1, MRPS34, PTS, CIRBP, PDSS2, PAPOLA, DIS3, ACTR6, NDUFA11,
TFB1M, EMC4, DMAP1, NLK, POU3F1, TWNK, SPMIP6, AGPAT5, MLH3, SARS2, TEX47, KPNA6, PPCDC, DHX34, DDX41, SF3B5, MRPS23, ZNF333, NPAS1, UBE2G1, MED13L, KIF11, TIMM8A, PCGF1, CROCC,
WARS2, PCBP2, DRG1, PPP2R2A, N4BP1, GADD45GIP1, UMPS, FOXRED1, ZMYM4, PPP2CB, PIGH, MRPL18, MT1A, TCL1A, NDUFAF3, RPS26, MFSD6L, GOSR1, RPL37A, MIB2, RAD9A, NKAPD1, VNN1, ARPC4, PLAA,
BAD, HELLS, MRPS6, CIMAP1B, PGAM1, CFB, AUH, ARPC3, PRR30, PCDHGA1, MAZ, C5orf63, GTPBP6_X, GTPBP6_Y, TAF15, PRR11, CD14, IRF7, CHD8, CCDC74A, IGFBP3, HORMAD1, MRPL40, MRPS25, MRPL44,
ZBTB49, ALG5, XAB2, SAMD5, IRF2, YIF1B, FZR1, PINX1, NIFK, RBM20, VCP, TLX2, KMT5C, FICD, PRPS1, RPL26, PTCD1, PPP1R3A, CDH20, DAND5, GABPA, JMJD8, CPSF1, MRPL34, SLC25A44,
SF3A3, COX14, HYOU1, KMT2A, CALCA, CEP44, PTGES, SLC7A9, ISL2, PIGW, SPATS2, UPK3BL1, OR10G8, IGFL2, CDV3, EMP2, MTX3, C6orf58, LAMC3, COMMD4, MRPL9, RPS6KB1, LDOC1, SDHAF2, NYX,
INHA, ECSIT, B4GALT5, CLEC2A, HPRT1, SCN1A, KANSL3, KGD4, COX6B1, ATP1A1, DDX42, COMMD3, PFN4, SYTL3, CAV1, OTOF, ZCRB1, 102465752, WDR1, CD58, MRPL2, GPSM1, MTFMT, PDIK1L, CDK5RAP1,
UQCRB, HARS2, GRIK3, COA6, GMEB2, TRIM39, AGPAT1, ASPNAT, ASXL2, DMAC1, CTSF, MEGF10, MTERF3, LAS1L, NAPA, RBBP5, PACSIN1, GP1BA, HIVEP1, ATAD3C, DERL2, YPEL2, AP1B1, SLC16A11, SERF2,
MLST8, FRMD8, FARS2, KRT37, ZW10, AP1G1, LACRT, HIF1AN, CECR2, LRP2BP, LIG3, COMMD10, AKR1B1, VRTN, LSAMP, YARS2, ARMH3, MIR8088, SCAND1, SHCBP1, DEFB110, HLCS, CISH, CUX1, GPHRB,
ZNF700, RLF, COX10, HTR3C, INVS, LRRTM3, HAS3, ATP5ME, GC, TMEM266, CMAS, CLPSL1, TACO1, COLGALT1, DNAAF2, CLPX, ACTL6A, TRAPPC4, PKM, RSPO4, PARN, MRPL33, ZAP70, RNPS1, R3HDM4,
SSBP1, ZNF429, CCNT1, LNX2, MIPEP, DNAJC5, MRPL45, PEDS1, PEDS1-UBE2V1, VEGFA, MRPL53, FTO, LGALSL, TM9SF4, ZNF846, HAGHL, TMX2, CDK2, MRPS33, MAP2K6, AK2, ZBTB18, SERPINB5, FNDC3B, CA11,
AFTPH, IDI2, EIF2B3, MRPS2, CENPB, TMEM74B, GNA11, DARS1, SAE1, ADCK1, MRPS11, TNFRSF6B, NHLRC2, UXT, UQCRQ, HPS3, CD38, SNRPF, UBALD2, SLC25A51, KCNK7, TMX1, YPEL1, VPS13A, TRIB3,
CLLU1-AS1, KNL1, OR4F6, CWF19L2, LCE3B, ZMAT5, ZNF267, SNRPD1, AKAP5, VILL, OR52A1, ENO3, PPTC7, CPSF2, HLA-DRA, ANO4, ANKK1, ABCF2, MRPL27, GJD4, PPAT, RPL19, SLC4A7, DDI1, PDLIM1,
ROPN1B, CENPC, TMIGD2, SLC25A33, GBP3, STARD3, PUM3, KANK3, COX16, KREMEN2, BAZ2A, HEATR5B, ACTR2, TMEM253, CREB3, RPAP1, CSNK2A3, PCBP1, ZNF566, ODC1, MEMO1, PISD, SLC25A26, IPO5, PNPLA4,
TRO, KERA, CPLX2, GBX1, HTRA2, GPR25, CYB561A3, FUT8, HCCS, OR7C2, RPP38, SSX2IP, ARSA, OR10V1, SLC12A2, PLCZ1, TNNI3K, UBE2N, SF3B4, CHRNA4, PRDM15, VMA12, MRPL21, NDUFB8, MDH1,
MYSM1, FOSB, TOPAZ1, ZNF800, ABCB1, KRR1, OR5M9, LRRC71, YARS1, MGST3, TRAPPC2, SHMT2, RPL31, CSPG5, CDKL1, MTRFR, TMEM200B, SNAP23, LIN52, PCDHB9, SNX33, MTG1, WNT11, NPHP1, AIFM2,
PPP1R12C, KCNN1, AASDHPPT, ZNF24, NBEA, NCOA3, MIR6071, SMG1, ZMYND10, NSMCE3, IDUA, NDUFS1, TRAPPC8, TM9SF2, ARID2, PTPRG, GPRC5B, CASP9, PRDX1, RBFA, TRMU, PDXK, NXPE4, UBXN10, ATXN3L,
ANKRD13C-DT, TMEM52B, MIR4649, KANSL2, TK2, LOC158434, EIF2B4, CLSTN1, GSK3A, DYNLT2, COPS9, PRPF38A, HBD, PTP4A1, IMPDH2, UTP6, CCDC60, TMEM190, KLF3, MYBPC2, PSMD12, HLA-DMA, GDAP2, SLIRP, DDX51,
CNTLN, EFR3A, COXFA4, RGSL1, JADE2, CC2D1B, MCCC2, EEF2, CCKBR, ERP27, PEX6, APOOL, CTSD, ARL11, ZNF41, COL10A1, WIPI2, ZC3H6, BLNK, OR52N4, PNKD, OSCAR, PPP2R1B, HS3ST5, CDT1,
ZRANB2, EMC6, UQCR10, PTPN4, FGFRL1, DHCR7, FABP12, CYC1, ING4, H2BC8, NDUFB11, EXOC7, KIAA0753, H2AC25, KDM5C, FOXI1, NEIL3, MAX, ZNF501, MIRLET7A3, RPS15, MARCHF2, PRSS53, PUS1, COMMD8,
BGN, OR13G1, ARHGAP40, PEX10, RPRD1B, SUPT6H, LRTM2, MICOS10, PTPRT, OR2G3, SH2B1, ZNF329, VPS35L, EP300, TXNRD1, RFC5, EIF6, SLC30A4, CSNK2A2, ZNF695, SF3A1, KCTD12, OLFM4, RET, MEI1,
FGF14, STPG4, USP25, PPP1R7, SYT14, PPP1R12B, VPS29, UQCRC2, P2RY2, MTIF2, LONP1, SBF2, TARS1, ELOA, STEEP1, THNSL1, HABP4, NFU1, ATXN7L3, KIF19, MAST3, TMEM191B, MIR548AG1, MIR548AG2, ABI3,
KRT83, IWS1, CHORDC1, VHL, RAB3IP, TRIT1, CCDC59, KIF5B, TFPT, USP44, TAF5L, ZNF385B, SPPL2C, OXSM, ABHD6, MADCAM1, CBLN1, SEC14L5, TRIO, MINDY1, SC5D, RABEP1, LILRB2, HRH3, HAT1,
RAB1B, WDR36, PRORP, WDR24, MTG2, CNPPD1, GOT2, KLHL29, ACSM1, UTP3, DIPK1C, KISS1, SPATC1L, SCG3, STIMATE-MUSTN1, LRRC8E, GPR78, TIMMDC1, FASTKD4, DKC1, CSNK1G3, SASS6, RPL7A, ACO1, DDX56,
CSTF3, TGFB2, SLC46A2, FAM9A, GAPT, MRPS35, MXD1, LCK, TRAPPC1, FFAR4, CYP27B1, USP4, MIR17, AADACL3, TOMM5, FOXD1, RAB5C, COX15, MAP3K5, RHCE, MIR3929, MED22, ALG2, H1-2, NDUFB2,
MRPS18B, SCAI, ZNF653, SCIN, MGAT1, SLC25A3, NDUFS3, GTPBP10, GPR171, COMMD7, NDUFA9, KIAA0232, SLC29A3, ACAA1, SH3BGRL, YJU2, TMCO5A, APAF1, NDUFA10, SPPL3, MIR382, PNPT1, KHDRBS2, ADAMTS19, CXCL11,
HNF4G, CCDC70, C1orf141, PEX12, STON1, CANX, FERRY3, ZFP90, GRSF1, RHEBL1, NARS2, TREML2, CNOT4, TMEM95, TRAPPC3L, PCGF6, GTF2H2, GTF2H2C, RAB17, MYO10, SLC22A24, DCTD, COG7, PRSS21, C1QL4,
ST8SIA1, UBXN2A, IRF2BP2, NCOA6, NDUFB5, SPACA4, MAT1A, OFD1, SLC2A4, TRIM55, MCTP2, RGS17, GPR37, WNT1, NVL, KPNA3, GADD45A, POLR3GL, SLC48A1, DENND4A, TOR4A, MRPL58, MTUS2, PEX7, WDR5,
SOX2, SLIT3, MRPL13, C17orf78, FGL2, LRTM1, ADSS2, PRELID3B, ORC6, TMEM43, GET4, ACTA2, ABHD13, NSD2, DNAI7, ANAPC2, SLC18B1, GPN2, CCDC73, SPINT2, DNAJC17, CATSPERD, PPID, IMMP1L, TIFAB,
LONRF3, NNT, GPR101, TJP3, RSPH10B, KCNT2, NOL9, CRYGD, TNFSF11, 100616217, NSFL1C, NDUFA1, ILF2, DNM2, CD63, RPUSD4, GRM7, ADISSP, DCAF17, HSPBAP1, A2M, RBCK1, LYPD4, SNRNP70, HMGB1,
ANAPC16, STXBP4, QRFP, GLYR1, TAPBPL, RAB5B, STAU1, CGA, CDKN2A, EXOC2, AQP9, BZW2, ZNF22, CYP20A1, UBN1, RFC1, UNKL, ACAD8, RPS6KA4, IFNA4, STIM2, KIF3C, MYL1, PCDHGA10, TBC1D14,
TPRG1L, HMGN1, CCDC47, KRT18, AK6, NUP35, EXOSC6, TOMM22, AP1S1, GPC3, CHD6, LZIC, PCDH15, IHO1, FAM78B, SLC25A10, FANCF, TEFM, FHIT, TMEM50B, IKZF2, PHF20, NEK5, MMD, DDX39B,
ST3GAL1, AXIN1, TMEM121, CHAC2, ZDHHC22, CSNK1A1L, TRMT10C

Cells: NALM-6 (Pre-B Acute Lymphoblastic Leukemia Cell Line)
Setup: Drug Exposure, 14 Days, panobinostat 10.0 nM
Phenotype: response to chemicals
